Organism: Rattus norvegicus
Source: Enrichr library DrugMatrix
Set type: genes differentially expressed in rat or human cells and tissues after a compound
Resource: https://ntp.niehs.nih.gov/drugmatrix/

Up-regulated or higher (297):
Selenbp1, Plekhf1, Casq2, Hnrnpk, Tns1, Ccdc141, Csrp3, Hprt1, Ptcd3, Hspe1, Rpl29, Scn1b, Slc25a3, Urgcp, Lamb2, Dsp, Ppp1cb, Cul3, Pkn1, Psmc1, Lamp1, Itga7, Rps6, Tfrc, Tob2,
Ctla2a, Tmem82, Suclg1, Rps3a, Ddx24, Hfe, Ndufs6, Lcp1, Cblb, Smpd1, Abra, Acadl, Ndufb10, Lmcd1, Tmed2, RGD1564906, Cox10, Echs1, Nek9, Dkk3, Psmb7, Sod1, Hspb7, Ndufa10l1, Baiap2,
Rnf10, Lypla1, Iftap, Cops4, Utp3, Gipc2, Sult1a1, Actn2, Rgs2, Hrc, Hipk1, Sesn1, Nisch, Anp32a, Id1, Folr1, Fhl2, Cmpk1, Fkbp5, Crat, Rpl23, C1h11orf58, Ifngr1, Acox1, Mast4,
Slc2a4, Cidea, Sf3b2, Neurl2, Kgd4, Rps7-ps20, Fabp4, Tomm22, Hspa5, Rpsa, Arl2bp, Ldhal1, Phldb1, Tpm1, Aldh6a1, Acsl1, Auh, Hectd1, Micos10, Lyve1, Iars1, Emc10, Mrpl53, Gmpr, Pdk4,
F3, Eci3, Cdkn1a, Pdlim5, Cav1, Nploc4, Dusp3, Resf1, Dab2ip, Coq10a, Cyp4b1, Timp4, Cyb5b, Nexn, Churc1, Ngdn, Pfdn5, Txndc15, Atp5mc3, Cycs, Cs, Akt1, Enc1, Arrdc2, Eif2b4,
Ak3, Acaa2, Tacr1, Akr1a1, Nudt4, Herpud1, Txlnb, Bzw2, Rnf7, Anp32e, Mxd4, Gpcpd1, Cpt2, Ivd, Vdac2, Atp1b1, Hadhb, Fam98a, Idh3g, Htra3, Ndufaf8, Urod, Btbd1, Ppp2r1b, Cpt1b,
Cyb561, Ctsd, Ldhb, Mrps23, Hrg, Csrp1, Ankmy2, Ppfibp1, Cox6a2, Poglut3, Afg3l2, Hopx, Lias, Ttn, Sorbs1, Rcan2, Exosc4, Ldb3, Abi3bp, Tnni3k, Use1, Pacc1, Ndufs7, Marchf6, Larp4b,
Hadh, Zc3h15-ps3, Sod2, Stard7, Glod5, Hhatl, Alas1, Pccb, Tnfsf12, Gpr21, Zfp330, Cox5a, Pdlim1, Ckm, Depp1, Wbp1l, Atp5pb, Eef2, Adprhl1, Wdr13, Ndrg4, Rack1, Copa, Tmem65, Pabir1,
Rpl12, Hspa8, Rhot1, Pnpla2, Txnip, Xirp1, Pdk1, Nit2, Cdip1, Obscn, Rtn1, Penk, Npm1, Mrpl11, G3bp2, Hspb8, Tspan3, Ctsh, P4hb, Fam107a, Myh9, Chkb, Akt2, Psme4, Nop53,
Qki, Stat3, Dgat2, Slc25a20, Etfb, Per1, Pdlim3, Mpc1, Cebpd, Son, Pxmp4, Dnlz, Prpf6, Jtb, Guk1, Fitm1, Psma6, Mtus1, Tmed9, Ptp4a3, Macrod1, Mrfap1, Nnt, Usp5, Golga7,
Tmem252, Dnpep, Ccl5, Rapgef5, Ercc3, Tmem14c, Kcna5, Sugp2, Ndufb8, Mylk3, Selenow, Plcg1, Napa, Emc2, Cd63, Itgb1bp2, Sema6b, Rtl8a, Pofut2, Psmb4, LOC120101643, Atp5mf, Slc25a30, Rhoa, Tmod1,
Mlycd, Plpp7, Ptpn11, Acacb, Atf3, Calm2, Man1c1, Spink8, Gpihbp1, Snx5, Ube2b, Kdelr1, Ivns1abp, Nt5e, Acadm, Tle5, Coa5, Ccdc47, Mlip, Bckdk, Adamtsl4, Bckdhb

Down-regulated or lower (303):
Adam10, Rnpep, Kcnk3, LOC682217, Lrpprc, Niban2, Tmcc2, Zfx, Pcbp1, Papolb, Cox8b, Cisd1, Sdhd, Araf, Dst, Myadm, Sdhb, Armc10, C1qbp, Tnni3, Alpk3, Ppa1, Tnfrsf12a, Rpl21, Alas2,
Ndufb7, Agl, Mmp14, Phlda3, Bsg, Znrf1, Ppp1r3c, Prc1, Tagln2, Ciao2b, Hk1, Casq1, Nedd4, Palm2akap2, Gfm1, Rps11, Ywhag, Tmt1a, Rai14, Nrbp1, Manf, Eva1b, Cavin1, Cox7a2l, Tmpo,
Col4a5, Rhoc, Gja1, Capn15, Tpm4, Sox4, Nptxr, Adra1b, Arhgap21, Papss1, Nfe2l2, Kansl2, Tmem230, Anapc5, Ackr3, Ncln, Mrpl41, Ccnd2, Aifm1, Acat1, Sparc, Atp5f1a, Podxl, Mmrn2, Slc25a4,
Ndufv2, Rpl39, Cavin2, Pgap6, Itm2c, Bpgm, Pnp, Atp5mc2, St3gal5, Dync1li2, Selenop, Cxcl12, Akap4, Arf4, Mrps5, Hibadh, Ppp1r9b, Sert1, Asic3, Ppp1r18, Ndufb11, Cdc42, Adora3, Btf3, Mtx2,
Tmem38a, Psmb3, Dusp2, Rbis, Fat1, Lage3, Snw1, Atp5po, Nipsnap1, Ino80c, Mims1, Dusp7, Ppp2cb, Timm23, Gask1b, Lamtor1, Fbxw5, Gadd45a, Pcmtd2, Kmt2b, Ddx27, Nlgn2, Prph, Usp33, Puf60,
Dram2, Wsb2, Nfib, Dlc1, Timm10, Smad4, Isg20l1, Uqcrh, Vim, Tmod3, Vps29, Faap24, Rrp7a, Dmac2, Tmed10, Mfap5, Slc38a2, Pef1, Vtn, Gabarap, Egln1, Atp5mc1, Hacd1, Sdcbp, Pcsk6,
Nap1l4, Pgam1, Swi5, Rps20, Anxa5, Brd2, Ibsp, Smad5, Mrpl42, C17h6orf62-ps1, Fmc1, Card19, Ehd1, Dynll1, Pts, Tuba1b, Habp4, Sparcl1, Smim7, Lmod2, Tprg1l, Ddit4l, Rps8, Ermard, Txn1,
Cfl1, Pdk2, Dcn, Gpc1, Dlat, Zfand6, Agrn, Sh3bgr, Vegfa, Atp5f1c, LOC690109, Col5a1, Chd4, Ybx3, Dus1l, Bola3, Mfge8, Fam162a, Fbxo7, Egln3, Khk, Psmd6, Srsf5, Rpl6, Dapk1,
Zeb1, Ythdf3, Ndufa3, Ehd4, Acta1, Lman1, Hmga2, C13h1orf115, Rrad, Mgp, Ywhah, Cxxc5, Rsl1d1, Apoo, Calm3, Rpl10, Cd48, Chordc1, Csde1, Alb, Rps19, Dnajc15, Luc7l2, Ciapin1, Grn,
Park7, Fem1b, Zfp36l1, Lix1l, Banf1, Popdc2, Bmpr1a, Foxa3, Abtb2, Cdk11bl1, Tubb5, Nrep, Mgat3, Pmp22, Ccng1, Wdr83os, Pfdn1, C1h19orf12, Ubl3, Clcn1, Acta2, Cltc, G0s2, Ldha, Iqsec2,
Src, Pacsin2, Hspb6, Immt, Ndufb5, Higd2a, Canx, Trim72, Cenatac, Rxrg, Sln, Atp6v1c1, Vdac3, Map2k5, Hnrnpm, Hdac7, Eef1g, Etnk1, Pdia3, Psma5, Papola, Lgals3, Pitpnb, Tpt1, Cryab,
Cd74, Ptgis, Rbpms2, Myl3, Vnn1, Gpx3, Mrpl17, Arid2, Sorbs2, Mavs, Schip1, Ucp2, Gga3, Mag, Uqcc2, Apln, Ndufs2, Cox7b, Cr1l, Mrps25, Rps15, Adam15, Pklr, Pcsk7, Map4k3,
Mdh2, Enpep, Tubb4b

Gene list: Levofloxacin-739 mg/kg in Water-Rat-Heart-3d
